Gene list: BRD-K57080016_-666_A375_6.0_h_80.0_um
Species: Homo sapiens
Database: Harmonizome dataset LINCS L1000 CMAP Signatures of Differentially Expressed Genes for Small Molecules
Set type: small molecule perturbation
Association: gene-small molecule associations by differential expression of gene following small molecule perturbation
Measurement: gene expression by L1000 assay

Increased expression (19):
GLUL, BTG2, SOX2, MTSS1, PEG3, NUPR1, PTGDS, PBX1, MYLK, PIK3C2B, FGFR3, MYO1D, DLK1, TMT1A, CLU, BLNK, SESN1, ABLIM1, MAOA

Decreased expression (58):
TNFRSF12A, SMURF2, SLC20A1, LIF, EDNRB, COL4A2, ELK3, ALDH1A3, FOSL1, PLK2, IRS2, MCL1, SPRY4, SFRP1, LGALS3BP, DUSP4, DEFB1, HBEGF, TNFRSF21, IFITM3, PLAU, CMTM6, PLAUR, SLC43A3, CCN2,
CCND1, PXN, MALT1, MAP2K3, MAFF, GPRC5A, TGFBR2, LOXL2, IER3, TOP1, LDLR, STC1, PHLDA1, SH2B3, ETV1, GLRX, ITGA6, SPRY2, DKK1, PLAT, NET1, ETV5, MYC, VCAN, ACTN1,
F3, IGFBP3, CEMIP2, EPHA2, COL6A2, INHBA, ADAMTS1, COL6A3
